CPC012 MCF7 6H-BRD-A19248578-10.0
Homo sapiens, Enrichr library LINCS L1000 Chem Pert

Set type: genes differentially expressed after treatment with a drug or compound
Resource: https://clue.io/

Up-regulated or higher (12):
- ADAMTS2 (ADAM metallopeptidase with thrombospondin type 1 motif 2)
- ADK (adenosine kinase)
- CALCRL (calcitonin receptor like receptor)
- CCNA2 (cyclin A2)
- COL1A1 (collagen type I alpha 1 chain)
- DSG2 (desmoglein 2)
- FOSL2 (FOS like 2, AP-1 transcription factor subunit)
- GNAI2 (G protein subunit alpha i2)
- GOLGA1 (golgin A1)
- GYG2 (glycogenin 2)
- HAUS5 (HAUS augmin like complex subunit 5)
- NUP62 (nucleoporin 62)

Down-regulated or lower (6):
- AFF1 (ALF transcription elongation factor 1)
- HLA-DRA (major histocompatibility complex, class II, DR alpha)
- PHC1 (polyhomeotic homolog 1)
- RFC2 (replication factor C subunit 2)
- SLC19A4P (solute carrier family 19 member 4, pseudogene)
- SLF2 (SMC5/6 complex localization factor 2)
